Gene set: LJP006 HME1 24H-gefitinib-10
Species: Homo sapiens
Database: Enrichr library LINCS L1000 Chem Pert
Set type: genes differentially expressed after treatment with a drug or compound
Resource: https://clue.io/

Up-regulated or higher (153):
ATF4, MEIS1, IFI27, EGFR, RRAGD, KLF4, IDS, QPRT, C6orf62, BST2, PDCD4, CHAC1, ATP1B1, ACTG2, SLC1A4, SGCE, STC2, ALDH3A2, THEMIS2, RAB29, CTH, MVP, IRS2, MTSS1, FTH1,
C3, SERINC3, SULT1A1, CFB, ALDH2, IFITM2, NUPR1, MAP1LC3B, ABHD4, TRIB3, GAA, BNIP3L, RIOK3, PNMA2, FYN, TLE1, C1R, ABLIM1, ALDOC, UBA7, SLPI, ORAI3, CCPG1, RTN3, SLC67A1,
TUBB2B, GRN, CEMIP, TNNC1, TRAF5, PCK2, TAGLN, PSAT1, RNASET2, PHGDH, RCBTB2, RRAGC, FBLN1, LITAF, SST, TPM1, ST6GALNAC2, LAMP2, ACKR3, TPD52L1, MMP7, PERP, YARS1, RPL31, SPON2,
CUTA, CTSD, IFITM1, CD55, GPNMB, WARS1, SLC7A11, JAG1, ISG15, GADD45B, SARS1, TRAPPC6A, FOLR1, PTGIS, TXNIP, IRF1, LXN, CEBPD, ICAM1, ATF3, STAP2, PECR, PROS1, ZNF91, SCNN1A,
GATA6, CREG1, CD46, YPEL5, SQSTM1, HLA-E, E2F2, HMOX1, CELF2, DCN, ETS2, CDKN1A, HERPUD1, N4BP2L1, OPTN, TPP1, CLIC5, WIPI1, PHF20, IFRD1, NFIL3, ASNS, CLDN3, SNHG32, CBS,
PALLD, GM2A, RAB11FIP1, MAP1B, CTDSP2, EPHX1, HTR2B, C1RL, SERINC5, RARRES2, TXNRD1, IRF9, SOD2, NEU1, ASS1, MXI1, KRT17, DDIT3, STAB1, RPS6KA2, PSAP, CLU, COL1A1, LRRC8D, IFI6,
TSC22D3, DUSP3, CD24

Down-regulated or lower (153):
ANP32E, ASF1B, ASPH, ASPM, ATAD2, AURKA, BIRC5, BUB1, CCNA2, CCNB2, CCNF, CDC20, CDC25A, CDC45, CDC6, CDCA8, CDK1, CDK2, CDKN3, CENPA, CENPE, CENPU, CEP55, CKAP2, CKS1B,
CKS2, CSE1L, CSGALNACT1, DBF4, DCBLD2, DDX39A, DEPDC1, DKK1, DLGAP5, DNAJC9, DNMT1, DONSON, DTL, DUSP6, ECT2, EGR1, EIF4E, ESPL1, EZH2, FEN1, FOSL1, FOXM1, GINS1, GINS2, GTSE1,
H2AX, H4C3, HJURP, HMGA1, HMGB2, HMMR, HSPH1, ILF2, IRF8, JPT1, KIF11, KIF14, KIF18B, KIF20A, KIF20B, KIF23, KIF4A, KPNA2, LIG1, LMNB1, LMNB2, LYZ, MAD2L1, MALL, MAP4K4,
MARCKSL1, MCM10, MCM4, MCM5, MCM7, MELK, MKI67, MMP1, MMP9, MYBL1, MYBL2, MYCBP, NCAPG, NCAPG2, NCAPH, NDC80, NEIL3, NEK2, NET1, NME1, NPM3, NSD2, NT5DC2, NT5E, NUSAP1,
ORC6, PBK, PCLAF, PLK1, PNP, POLR3K, PRC1, RACGAP1, RAD23B, RAD51AP1, RANBP1, RCC1, RFC3, RFC5, RRM2, SHCBP1, SLBP, SLC16A3, SMAGP, SMC1A, SMC2, SMC4, SNRPD1, SOX9, SPAG5,
SPC25, SPDL1, SPP1, SRGN, SRM, STC1, STEAP1, STMN1, STX1A, SUV39H1, TACC3, TCN1, TIMELESS, TMPO, TNC, TOP2A, TPX2, TRIP13, TSPAN13, TTK, TUBG1, TYMS, UAP1, UBE2C, UBE2S,
VRK1, YKT6, ZWINT
